Gene set: CPC012 HA1E 6H-BRD-A51777634-10.0
Species: Homo sapiens
Database: Enrichr library LINCS L1000 Chem Pert
Set type: genes differentially expressed after treatment with a drug or compound
Resource: https://clue.io/

Up-regulated or higher (70):
- ARHGAP19 (Rho GTPase activating protein 19)
- PTMA (prothymosin alpha)
- NPR1 (natriuretic peptide receptor 1)
- SRC (SRC proto-oncogene, non-receptor tyrosine kinase)
- ATP6V0E1 (ATPase H+ transporting V0 subunit e1)
- DNASE1L2 (deoxyribonuclease 1 like 2)
- ZNF862 (zinc finger protein 862)
- TFDP2 (transcription factor Dp-2)
- ITCH (itchy E3 ubiquitin protein ligase)
- ASRGL1 (asparaginase and isoaspartyl peptidase 1)
- DCAF11 (DDB1 and CUL4 associated factor 11)
- RASGRP2 (RAS guanyl releasing protein 2)
- NKAPD1 (NKAP domain containing 1)
- ENPP1 (ectonucleotide pyrophosphatase/phosphodiesterase 1)
- APC2 (APC regulator of Wnt signaling pathway 2)
- KLHL26 (kelch like family member 26)
- ECD (ecdysoneless cell cycle regulator)
- GHR (growth hormone receptor)
- ZNF83 (zinc finger protein 83)
- ZWILCH (zwilch kinetochore protein)
- GRN (granulin precursor)
- TLCD3A (TLC domain containing 3A)
- MAB21L1 (mab-21 like 1)
- PIGF (phosphatidylinositol glycan anchor biosynthesis class F)
- COLQ (collagen like tail subunit of asymmetric acetylcholinesterase)
- PPP1CA (protein phosphatase 1 catalytic subunit alpha)
- NEU2 (neuraminidase 2)
- MIF (macrophage migration inhibitory factor)
- GRWD1 (glutamate rich WD repeat containing 1)
- SNCA (synuclein alpha)
- VEGFA (vascular endothelial growth factor A)
- CLTA (clathrin light chain A)
- KIR2DS5 (killer cell immunoglobulin like receptor, two Ig domains and short cytoplasmic tail 5)
- IDUA (alpha-L-iduronidase)
- ZC3H7B (zinc finger CCCH-type containing 7B)
- PLCE1 (phospholipase C epsilon 1)
- HAB1
- IGSF3 (immunoglobulin superfamily member 3)
- CEP76 (centrosomal protein 76)
- ABCA4 (ATP binding cassette subfamily A member 4)
- KIF17 (kinesin family member 17)
- GTF2H3 (general transcription factor IIH subunit 3)
- PAX4 (paired box 4)
- HAVCR1 (hepatitis A virus cellular receptor 1)
- NSUN6 (NOP2/Sun RNA methyltransferase 6)
- IL27RA (interleukin 27 receptor subunit alpha)
- APOOL (apolipoprotein O like)
- HBB (hemoglobin subunit beta)
- ATXN3 (ataxin 3)
- UBE2C (ubiquitin conjugating enzyme E2 C)
- DECR2 (2,4-dienoyl-CoA reductase 2)
- ADH5 (alcohol dehydrogenase 5 (class III), chi polypeptide)
- ZNF821 (zinc finger protein 821)
- CPD (carboxypeptidase D)
- PTPRC (protein tyrosine phosphatase receptor type C)
- RFX1 (regulatory factor X1)
- TCP10L (t-complex 10 like)
- SLC30A10 (solute carrier family 30 member 10)
- HTR3A (5-hydroxytryptamine receptor 3A)
- BBIP1 (BBSome interacting protein 1)
- ARHGAP22 (Rho GTPase activating protein 22)
- SLC38A7 (solute carrier family 38 member 7)
- PRDM5 (PR/SET domain 5)
- COLGALT2 (collagen beta(1-O)galactosyltransferase 2)
- AASS (aminoadipate-semialdehyde synthase)
- FLJ42627 (uncharacterized LOC645644)
- CDC14B (cell division cycle 14B)
- BIRC2 (baculoviral IAP repeat containing 2)
- BRAP (BRCA1 associated protein)
- TANK (TRAF family member associated NFKB activator)

Down-regulated or lower (47):
- ADAM17 (ADAM metallopeptidase domain 17)
- AOX1 (aldehyde oxidase 1)
- ARHGAP15 (Rho GTPase activating protein 15)
- ARHGAP25 (Rho GTPase activating protein 25)
- ARMC9 (armadillo repeat containing 9)
- ATF7IP (activating transcription factor 7 interacting protein)
- ATG3 (autophagy related 3)
- ATP5MJ (ATP synthase membrane subunit j)
- BABAM2 (BRISC and BRCA1 A complex member 2)
- BLNK (B cell linker)
- BLOC1S1 (biogenesis of lysosomal organelles complex 1 subunit 1)
- CACNB1 (calcium voltage-gated channel auxiliary subunit beta 1)
- CALM1 (calmodulin 1)
- CAPNS1 (calpain small subunit 1)
- CAPRIN1 (cell cycle associated protein 1)
- CCHCR1 (coiled-coil alpha-helical rod protein 1)
- CCL5 (C-C motif chemokine ligand 5)
- CD8B (CD8 subunit beta)
- CETN2 (centrin 2)
- COG4 (component of oligomeric golgi complex 4)
- CPNE6 (copine 6)
- DAXX (death domain associated protein)
- DCUN1D4 (defective in cullin neddylation 1 domain containing 4)
- DDR1 (discoidin domain receptor tyrosine kinase 1)
- DDX19A (DEAD-box helicase 19A)
- DEPDC1 (DEP domain containing 1)
- DHX29 (DExH-box helicase 29)
- DLK2 (delta like non-canonical Notch ligand 2)
- EEF1D (eukaryotic translation elongation factor 1 delta)
- EHMT1 (euchromatic histone lysine methyltransferase 1)
- EML3 (EMAP like 3)
- EPRS1 (glutamyl-prolyl-tRNA synthetase 1)
- GTF2E2 (general transcription factor IIE subunit 2)
- HDAC2 (histone deacetylase 2)
- HESX1 (HESX homeobox 1)
- HLA-DMA (major histocompatibility complex, class II, DM alpha)
- IPO13 (importin 13)
- KCTD5 (potassium channel tetramerization domain containing 5)
- KDSR (3-ketodihydrosphingosine reductase)
- LINC01565 (long independently transcribed non-coding RNA 1565)
- LYRM1 (LYR motif containing 1)
- MAPKAPK2 (MAPK activated protein kinase 2)
- PTPN1 (protein tyrosine phosphatase non-receptor type 1)
- RECK (reversion inducing cysteine rich protein with kazal motifs)
- STX1A (syntaxin 1A)
- TMCO1 (transmembrane and coiled-coil domains 1)
- TP53BP1 (tumor protein p53 binding protein 1)
